Modules of co-essential genes from genome-wide CRISPR screens of cancer cell lines (Wainberg and others, 2021)
Organism: Homo sapiens

Module 880 (enriched for transcription factor TFIID complex): BRD2, BRD4, GTF2H5, MED19, PDE8B, SBNO1, SUPT20H, TADA2B, TAF10, TAF11, TAF12, TAF13, TAF3, TAF4, TAF5, TAF5L, TAF6, TAF8
Module 881 (enriched for metallocarboxypeptidase activity): ABCF2, AGBL3, ARHGEF5, ASIC3, CHPF2, CPA1, CPED1, CRYGN, EN2, HTR5A, NOS3, PDIA4, PRSS37, THAP5, TMEM176B, TMUB1, ZNF212, ZNF282, ZNF398, ZNF425, ZNF467, ZNF775, ZNF777, ZNF783, ZNF862
Module 882 (enriched for arachidonic acid secretion): ALKBH1, ENAH, HIST1H3E, NSFL1C, PAF1, PLA2G2F
Module 883 (enriched for centrosome cycle): CETN3, ENC1, HAUS3, HRASLS2, PHC1
Module 884 (enriched for mitochondrial outer membrane): CLEC7A, ENTHD1, MGST1, PRKRIR, SH3GLB1, SPAG1, UBE2U
Module 885 (enriched for regulation of transcription from RNA polymerase II promoter in response to hypoxia): ARNT, EPAS1, KLF6, STAMBP, TNFSF10
Module 886 (enriched for cortical actin cytoskeleton organization): DEFB114, DYNLRB2, EPB41, FAM192A, FOXL2NB, RTCA
Module 887 (enriched for CCR chemokine receptor binding): CCL15, COG4, EPB41L5, IL19, OR5AP2
Module 888 (enriched for metallocarboxypeptidase activity): ABCF2, AGBL3, ARHGEF5, CPA1, CPED1, CTAGE4, EPHA1, EPHB6, FAM115C, FLNC, HTR5A, OR9A2, PDIA4, PRSS1, RAB19, SLC37A3, THAP5, TRPV5, ZNF398, ZNF425, ZNF467, ZNF746, ZNF777, ZNF783, ZNF862
Module 889 (enriched for synaptic transmission, cholinergic): AGXT, ARL4C, ATG4B, C2orf57, C2orf82, CAPN10, CHRND, CHRNG, COPS7B, DGKD, EFHD1, ESPNL, FBXO36, GAL3ST2, GPC1, HDAC4, HES6, ILKAP, KCNJ13, KIF1A, KLHL30, NEU2, NGEF, NMUR1, OTOS, PDE6D, PRLH, SH3BP4, STK25, USP40
Module 890 (enriched for monooxygenase activity): AKAP8, ANKLE1, B3GNT3, C19orf44, CC2D1A, CCDC105, CERS1, CIB3, CLEC17A, CNN1, COLGALT1, CPAMD8, CRLF1, CYP4F12, CYP4F2, CYP4F22, DAND5, DNAJB1, DNASE2, EMR3, EPHX3, EPS15L1, FCHO1, GMIP, HAPLN4, IFI30, IL12RB1, INSL3, ISYNA1, KIAA1683, KLF1, MAP1S, MAST3, MEF2B, MEF2BNB, NCAN, NR2F6, NWD1, NXNL1, OR10H2, OR7A5, OR7C1, OR7C2, PDE4C, PGLYRP2, PLVAP, RAB3A, RASAL3, RTBDN, SLC25A42, SLC35E1, SLC5A5, SSBP4, SUGP2, TM6SF2, TMEM161A, TMEM38A, UNC13A, WIZ, ZNF333, ZNF486, ZNF682, ZNF69
Module 891: EPHX4, FAM212B, HIST1H2AM, HS3ST2, LRRC8B, SP5, ZDHHC18
Module 892 (enriched for anatomical structure morphogenesis): DAO, ERGIC1, FGF18, FLT4, FOXI1, GRXCR2, TMC5
Module 893 (enriched for triglyceride catabolic process): ACTR8, ALG3, ERICH3, FABP2, ICAM2
Module 894 (enriched for specific granule lumen): ADIG, ARHGEF12, ATRN, ERP44, IQGAP1, MGRN1, VCL
Module 895 (enriched for dopaminergic neuron differentiation): ESR1, FOXA1, GATA3, GRHL2, LDB1, LMX1B, QRICH1, QSER1, RARA, SEPHS1, SPDEF, TFAP2A, TFAP2C, TOB1, TRPS1, ZNF652
Module 896 (enriched for steroid binding): ARHGAP26, BTBD17, DCST1, ESRRG, PRDM8, SAG
Module 897 (enriched for metallocarboxypeptidase activity): ABCF2, AGBL3, ARHGEF5, CHPF2, CPA1, CPED1, CRYGN, EN2, ESYT2, GIMAP5, HTR5A, NOS3, PDIA4, PRSS37, REPIN1, THAP5, TMEM176B, TMUB1, ZNF398, ZNF425, ZNF467, ZNF775, ZNF783, ZNF862
Module 898 (enriched for complement activation, classical pathway): ATP2B4, AVPR1B, C1orf186, C4BPA, C4BPB, CACNA1S, CDK18, CHI3L1, CNTN2, CR2, CRB1, CYB5R1, DSTYK, EIF2D, FAIM3, GLRX2, IGFN1, IKBKE, IL10, IL19, KDM5B, KLHDC8A, KLHL12, LAX1, LEMD1, LRRN2, MFSD4, MYBPH, NFASC, PDC, PFKFB2, PIK3C2B, PM20D1, PTPN7, RAB29, REN, RGS18, RNPEP, SHISA4, SLC26A9, SLC45A3, SWT1, TMCC2, TMEM183A, TMEM81, TMEM9, TNNI1, TROVE2, YOD1
Module 899 (enriched for electron transport chain): ETFA, ETFB, ETFDH, HHIP, IFI27L1, KCNE4, NDUFV3, SLC35D2
Module 900 (enriched for muscle organ development): BVES, EVC, EVX2, FAM117B, PARD3B, PTPRD, UHRF2
Module 901 (enriched for positive regulation of DNA repair): BLVRB, EYA1, GPR132, OR56B4, SPG11, ULBP2
Module 902 (enriched for Golgi lumen): CLDN16, DPY19L3, F10, MUC6, PHYHD1, RHBDL3, SPTSSB, THPO
Module 903: C5orf15, CACNG7, F2RL3, HORMAD2, PCDHA5, PRKACA, UPK3A, ZNF493
Module 904: ADAMTS4, APOA2, AQP10, ARHGAP30, ARHGEF11, B4GALT3, BGLAP, C1orf110, C1orf61, CD1B, CD5L, CIART, CREG1, CTSK, DCST1, DCST2, DEDD, EFNA4, ETV3L, FAM189B, FAM63A, FCGR2B, FCGR3A, FCRL3, FCRL4, FCRL5, GBA, HAPLN2, HFE2, HSPA6, IL6R, ITLN2, KCNJ10, LRRC52, MUC1, NES, NR1I3, PAQR6, PEAR1, PVRL4, RAB25, RCSD1, RRNAD1, RUSC1, RXFP4, RXRG, S100A12, S100A2, SCAMP3, SELENBP1, SELP, SEMA4A, SHE, SLAMF1, SLAMF7, SLC25A44, SYT11, THBS3, TMCO1, TMEM79, TNN, TRIM46, TSACC, TTC24, UBQLN4, VANGL2
Module 905 (enriched for proteasome core complex): BUB3, FABP5, FBXO7, NAE1, PSMB5, PSMB6, THAP1
Module 906: ABHD17C, CTSE, FAHD1, KCNK3, NUDT16, OR2A14, WHSC1
Module 907 (enriched for proteasome complex): ADRM1, IPO9, PSMC5, PSMD1, PSMD11, PSMD12, PSMD13, PSMD3, PSMD4, PSMD6, USP38
Module 908: APCDD1, FAM102A, KIAA0100, OAZ2, RBM8A, VAPA
Module 909: ADAMTS19, ARL4C, FAM104A, KLRC2, PDILT, SIPA1L1, WDR36
Module 910 (enriched for cell cortex): ERMP1, FAM110C, FAM214A, GALNS, RHOJ, TDRD5
Module 911: FAM110D, GIMAP8, KL, NEGR1, RSRP1, TBX18, TTLL7
Module 912 (enriched for positive regulation of transcription, DNA-templated): ACTR3B, AGBL3, FAM115A, KDELR1, KDM7A, MDFIC, ZNF398
Module 913 (enriched for antibacterial humoral response): BPIFA1, CD300LD, FAM120AOS, NXPH2, OR1I1, SLC28A3
Module 914 (enriched for ATP metabolic process): C6orf211, CLVS2, ENPP1, ENPP3, FAM120B, GRM1, HEY2, IFNGR1, METTL24, MOXD1, MTFR2, NHSL1, NKAIN2, OLIG3, OR2A4, PDE7B, PNLDC1, PRSS35, SAMD3, SLC22A16, SLC35F1, SOGA3, STX11, TAAR6, TCF21, TPD52L1, TRAPPC3L, TXLNB, VNN1, ZUFSP
Module 915 (enriched for structural constituent of eye lens): ABCB6, ACADL, CDK15, CHRND, CPO, CRYGA, CRYGB, CRYGC, CTLA4, CXCR2, FAM124B, FAM134A, FBXO36, GPBAR1, ITM2C, LANCL1, MARCH4, MOGAT1, MREG, SLC11A1, TMBIM1, TNP1, TRAK2, VIL1
Module 916 (enriched for hippo signaling): AMOTL2, ARHGAP35, DLG5, FAM129B, FAM49B, FHL2, FRYL, IQGAP1, KIRREL, LATS2, MAP4K4, NF2, NRP1, PDCD10, PKN2, PLXNA1, PTPN14, RAP2B, RNF146, SAV1, TAOK1, TAOK2, WWC1
Module 917: AFP, CFI, FAM150B, KLK7, KRTAP25-1, SMR3B, SYNGR3
Module 918: APBB3, EYA1, FAM153A, GIT2, MAML3, OR14I1, PCDHGB2, TIGD6
Module 919: ARSI, DGKQ, FAM153A, FAM153B, SIMC1, THOC3, TIGD6, TIMD4
